Silenced gene: IRX6
Species: Homo sapiens
Database: CM4AI KOLF21J CRISPRi Gene Perturbation Atlas, Harmonizome

Up-regulated genes (248):
ELOVL3, UBE2I, SLC22A8, SLC2A7, ARHGEF2, DHRS3, DAW1, GPD1L, GFY, ARMCX6, MFAP5, PCDHGB1, POU4F1, ZNF302, SPEGNB, PREX1, IGFBP1, TPTE, GCNT3, TBC1D28, GNAT1, GREM1, LGALS4, TREX2, LOC124906892,
CCDC154, TTC9B, EGR2, SLC37A2, KREMEN1, DISC1, SOX18, TRPM5, HLA-DPA1, TMEM135, TPSAB1, ASGR2, HLX, COX7B2, PTPN9, INF2, NEUROD4, MTX2, KCNA7, ADAD1, CSMD3, TTI2, NR2F2, KRT27, DRD1,
REELD1, GPR75, SFTPD, CABP4, APOBEC1, H2BW2, RHAG, GSTT4, ITGB2, C3orf80, RSAD1, PCDHGA4, CFAP276, PLA2G4D, PKP1, DDI1, DIO3, OR10A3, POU2AF1, PRPS2, YIPF7, PDCD1LG2, DDC, SLC7A9, OXT,
SLCO1C1, PRSS38, GPR149, GJD4, ABCA8, GLUL, UBE2S, CD93, CASP5, CXorf49C, B3GNT8, SLC22A24, SLC38A8, KLHL31, HRG, GALNT15, GSC, TUBA3E, MAPK8IP2, OR6B1, SCN2B, GJB3, SLC6A1, APOL6, NLRP14,
RUSF1, SCNN1D, C3orf22, ZNF208, ECM1, SLC17A8, KCNG2, PLAAT4, SRPX2, IFIT1B, GTF3A, GRAP, TLX3, NAPRT, MADCAM1, OSGIN1, TBC1D30, ODF1, WFDC1, BPIFC, CIDEC, PRND, CTSS, OR51M1, NRAP,
CCDC187, VGLL2, PXT1, ARMCX5-GPRASP2, PRUNE2, FGF9, STARD6, GLYATL1B, SPEM1, TRPM6, BDKRB1, RERGL, A3GALT2, EMD, OTP, C6orf163, SLC17A3, TPSG1, LKAAEAR1, GJB4, EIF2S3B, ZNF280B, IL18R1, WNT11, CD68,
NTN5, UBQLNL, TPPP, FBXO7, ASTL, SMIM43, NXF3, CYB5R2, NPY2R, CCDC152, AKAIN1, SLC25A41, AGR2, LRP6, CCDC17, TMEM86B, MYO3B, NUPR1, OR7D2, OR2L2, SFTA2, CDKN2C, LPO, TTC24, MDH2,
CITED1, HSPG2, CPLX3, GOLGA8K, H2AC7, LRP8, PRPS1, AQP8, CALR3, TERB1, IL1A, CFAP157, GPR132, SPINK13, NOA1, IL6, MAP3K14, FGF6, WFDC13, PLIN4, MYEOV, CGREF1, PCP2, BAHCC1, PHOX2A,
SNCA, KATNBL1, DENND4C, AASDHPPT, ANKRD30B, HES5, FNDC1, SPOCK2, FOXD1, OR52A5, SLC2A2, GPR37L1, PIEZO1, MS4A3, PPP1R1A, C19orf81, GSTT2B, C1QTNF9, OBI1, DHRS9, MRM2, SAMD11, CMTM2, CYP2E1, CLCA4,
COMTD1, LOXL4, CD177, UHMK1, NNMT, FAM131C, UTP3, IL12RB1, H3C14, ADAMTS4, CDKN1A, CCT7, GADL1, ASIC4, SIGLEC11, DMRT1, LYVE1, PCDHB7, LRRIQ4, OR6C1, OLFM4, FMOD, COL6A5
